Gene set: BRD-K88510285_B675700.cdx_A549_24.0_h_0.04_um
Species: Homo sapiens
Database: Harmonizome dataset LINCS L1000 CMAP Signatures of Differentially Expressed Genes for Small Molecules
Set type: small molecule perturbation
Association: gene-small molecule associations by differential expression of gene following small molecule perturbation
Measurement: gene expression by L1000 assay

Increased expression (62):
RND3, PPP1R15A, TUBB2A, HSPA6, CPE, BAG3, KRT23, TFRC, RGS5, NPC1, SCGB2A1, DUSP1, TACSTD2, SERTAD2, MSX1, VWF, CD44, TIMP3, IER5, EPB41L3, GABPB1, TRIM2, CXCL2, CRABP2, RIPK2,
CSRP2, RRP12, GABRP, LYPD3, OSR2, JUN, EIF5, CTNND1, ATF3, HOXB2, CD55, CRABP1, LAMB3, TUBB2B, HLA-DQA1, P4HA2, KDM3A, ZW10, DEPP1, 1060P11.3, SERPINB2, FHL2, CD74, QPCT, CCL20,
PELI1, SPON2, FASTKD5, PSEN1, MMP7, PSME4, DNAJB1, HOMER3, HSPA1A, HSPH1, MT1E, RTN2

Decreased expression (102):
ELOVL6 PBLD ANXA13 AKR1C3 HADH NPY1R PHYH ST3GAL5 IDH2 SH3BGRL NRGN ID1 PRKCB CP BCHE SLC27A2 SLC4A4 SERPINE2 FOXG1 NPY CRIP2 TOB1 DCXR ENO2 PCK1
PXMP2 GALE RAP1GAP FAM216A SLC16A4 GTF2H5 HMMR SUCLG2 DLGAP5 ADGRE5 HMGB3 NIPSNAP1 TCIM CCNA2 ALDH3A1 CAMK2N1 IGFBP3 RARRES1 LIMCH1 NNMT IGFBP1 TP53 ALDH6A1 CCNF NLRP2
POLD4 CRIP1 TWF1 HACD1 PRSS2 FGFR3 ABCC3 CPS1 SLC1A1 FOLR1 TM4SF4 PLK1 TFF3 MMD KIF14 SPP1 PLAAT4 VAV3 CA12 CDK1 TSPAN4 BIRC5 C1RL ABAT MSRB2
UGT2B17 TMEM106B MXRA7 LSM4 GSE1 TMEM47 CCDC92 KCNMA1 S100A4 UPK1B DYNLRB1 SORL1 ZMYND8 NRN1 JPT1 HOXC6 AURKB GPX3 RPA3 TOP2A UGT2B15 NTS KLRK1 TSKU TCTN1
RAB20 VCAN
